Silenced gene: CMC4
Species: Homo sapiens
Database: CM4AI KOLF21J CRISPRi Gene Perturbation Atlas, Harmonizome

Up-regulated genes (274):
OR2A1, FAM156A, WEE2, NUDT17, GPR22, PFN4, FCRL1, ZNF195, PRAP1, FXYD3, LRRC32, PRRT1, TEX29, CYP2D6, PCDH8, PSD2, CD5L, KCNF1, ZNF98, TNIP3, GARIN1A, AIPL1, CDHR4, SLC22A7, TMA7B,
ARR3, CNTNAP3C, VGLL3, LSP1, ATG2B, TUBB1, SLC22A24, RNF144B, EDAR, GPR146, FAT2, FAM53A, RASAL3, RTN4RL1, LMNTD1, MEI1, GPR61, XPNPEP1, PTDSS2, GABRG1, ZNF319, IL36G, RXFP4, KCNJ8, DLK1,
PTPN7, FAM171A2, LRRIQ3, ANO3, PRDM7, OSTN, KDM4A, CLEC7A, ZNHIT2, MDM2, P2RX1, TRANK1, GASK1B, KCNA7, ZNF200, WDR87, MYL10, ADO, ASAP2, POPDC2, PROB1, HLA-DOB, CHRD, LIMS3, SERPINA11,
OCRL, BICC1, ZBTB16, RYK, NR1I2, CRIP1, BRPF3, SNX9, POLR2M, FADS1, FGF16, MPND, CYP2F1, CCDC116, TM4SF1, GJA9, MPP4, ALOXE3, NPIPB8, SQOR, FAM240C, ZNF611, DIRAS3, ATP13A4, RNF144A,
PRPS1, HSPA2, EGFLAM, SWI5, CFAP141, GJA4, SIRPB2, FAM180A, CTNND1, OR5H6, WNT1, BHLHE40, CCDC154, MEF2B, BLOC1S2, LRRC36, PELI3, PROZ, ATP8A2, SAMD9L, CTF1, TLR3, FGR, CIMIP2A, GCNT3,
C1QL3, LBP, CTU1, CLDN2, SLC2A9, TICAM2, RPA4, CERKL, AGXT2, SLC35D4, TAS2R46, TMEM117, PROP1, SLC30A2, JAZF1, RGS8, ITGAM, ZMYND10, DDI2, DERPC, FBXO25, TCEAL4, ST6GALNAC5, KDM7A, MS4A13,
EPX, MCHR1, FAM156B, GFI1B, KRTAP4-9, PLN, UNC13C, SYT15, ANKRD35, CCN6, RAG1, INMT, ASH1L, CNTN6, TBC1D26, KLK14, GGN, PPP1R11, PPP1R3G, KRT72, TNFSF15, TTC16, SFI1, H2BK1, KIAA1549,
CTAGE9, CYLC1, ACTA1, GALNT15, GNG2, KRT17, SNTN, OLAH, NOX1, GPR12, GOLGA7B, STRC, SLC47A2, SAMD12, ULBP3, PTPRM, MOGAT3, SLC19A2, OXT, UBQLNL, MAMDC4, STAT5B, FSHR, HEPACAM, OR1F1,
C3AR1, EGFL7, EIF4E3, PODN, ZMYM2, AMER2, C6orf58, VCX, METTL2A, MYL7, H2BC21, GRIK5, NCALD, PTGER2, DNLZ, SCT, HUS1B, CHRNA10, GPR107, HAS1, OR9H1, SLC36A4, ZNF835, ANKRD34A, CYP2C19,
BTNL8, RHCG, FRMPD2, KLHL30, IL4I1, OR2B6, ACTL8, SLC51B, CARTPT, TESK2, ANKRD44, OR2J3, SCN2A, VWA3A, SLC9A4, NR1I3, KASH5, MYH13, PRR35, LRRC8A, ABCA4, NMUR1, CXorf65, PXDC1, NUDT21,
C9orf43, GRIN3A, TMC8, ZNF843, GOLGA6B, MPV17L, P2RY13, OR2L2, RTBDN, KY, BLNK, KLHL10, COX6A2, PCDHGB1, ALX3, LRTM3, PRR15L, COMP, ESR1, PITX3, HHATL, HSD11B1, FBXO39, PCDHGA4
